# GSE134029 3 V 2 CISPLATIN HUMAN

Organism: Homo sapiens
Source: Enrichr library RummaGEO DrugPerturbations 2025
Set type: genes differentially expressed after treatment with a drug or compound
Resource: https://rummageo.com/

Down-regulated or lower (64):
- ACSL3 (acyl-CoA synthetase long chain family member 3)
- ACTR10 (actin related protein 10)
- ALCAM (activated leukocyte cell adhesion molecule)
- ARL4A (ARF like GTPase 4A)
- ATP11B (ATPase phospholipid transporting 11B (putative))
- ATP1B1 (ATPase Na+/K+ transporting subunit beta 1)
- ATP2B1 (ATPase plasma membrane Ca2+ transporting 1)
- ATP6AP2 (ATPase H+ transporting accessory protein 2)
- BBX (BBX high mobility group box domain containing)
- BRD7 (bromodomain containing 7)
- CACUL1 (CDK2 associated cullin domain 1)
- CALCOCO2 (calcium binding and coiled-coil domain 2)
- CAVIN2 (caveolae associated protein 2)
- CCDC47 (coiled-coil domain containing 47)
- CCPG1 (cell cycle progression 1)
- CDC73 (cell division cycle 73)
- CENPE (centromere protein E)
- CLINT1 (clathrin interactor 1)
- ECPAS (Ecm29 proteasome adaptor and scaffold)
- ELL2 (elongation factor for RNA polymerase II 2)
- FAM171B (family with sequence similarity 171 member B)
- FBXO11 (F-box protein 11)
- GJA1 (gap junction protein alpha 1)
- GLG1 (golgi glycoprotein 1)
- GOLGA4 (golgin A4)
- HOMER2 (homer scaffold protein 2)
- HSP90B1 (heat shock protein 90 beta family member 1)
- HSPA5 (heat shock protein family A (Hsp70) member 5)
- KIF20B (kinesin family member 20B)
- KLHL8 (kelch like family member 8)
- KRCC1 (lysine rich coiled-coil 1)
- LARS1 (leucyl-tRNA synthetase 1)
- MAN2A1 (mannosidase alpha class 2A member 1)
- MMP16 (matrix metallopeptidase 16)
- MPG (N-methylpurine DNA glycosylase)
- MSRB3 (methionine sulfoxide reductase B3)
- MYEF2 (myelin expression factor 2)
- MYO6 (myosin VI)
- NRG1 (neuregulin 1)
- NUCB2 (nucleobindin 2)
- POSTN (periostin)
- PPM1B (protein phosphatase, Mg2+/Mn2+ dependent 1B)
- PPP2CA (protein phosphatase 2 catalytic subunit alpha)
- PPP2R5E (protein phosphatase 2 regulatory subunit B'epsilon)
- PRCP (prolylcarboxypeptidase)
- PTPRC (protein tyrosine phosphatase receptor type C)
- RAB3GAP2 (RAB3 GTPase activating non-catalytic protein subunit 2)
- ROCK2 (Rho associated coiled-coil containing protein kinase 2)
- RTF1 (RTF1 homolog, Paf1/RNA polymerase II complex component)
- SCRN1 (secernin 1)
- SDAD1 (SDA1 domain containing 1)
- SEMA3E (semaphorin 3E)
- SIM1 (SIM bHLH transcription factor 1)
- SIX1 (SIX homeobox 1)
- SLC16A1 (solute carrier family 16 member 1)
- SRGAP2B (SLIT-ROBO Rho GTPase activating protein 2B)
- SRPK2 (SRSF protein kinase 2)
- STAG2 (STAG2 cohesin complex component)
- TBL1X (transducin beta like 1 X-linked)
- UACA (uveal autoantigen with coiled-coil domains and ankyrin repeats)
- UBE3A (ubiquitin protein ligase E3A)
- VGLL3 (vestigial like family member 3)
- WWC2 (WW and C2 domain containing 2)
- ZNF148 (zinc finger protein 148)

Study: GSE134029
